CPC005 HA1E 6H-amyleine hydrochloride-10.0
Homo sapiens, Enrichr library LINCS L1000 Chem Pert

Set type: genes differentially expressed after treatment with a drug or compound
Resource: https://clue.io/

Up-regulated or higher (85):
- ZNHIT6 (zinc finger HIT-type containing 6)
- ITFG2 (integrin alpha FG-GAP repeat containing 2)
- EPS8 (EGFR pathway substrate 8, signaling adaptor)
- LHX1 (LIM homeobox 1)
- MARS1 (methionyl-tRNA synthetase 1)
- ECEL1 (endothelin converting enzyme like 1)
- PHC1 (polyhomeotic homolog 1)
- TM4SF1 (transmembrane 4 L six family member 1)
- KHDRBS1 (KH RNA binding domain containing, signal transduction associated 1)
- ASGR2 (asialoglycoprotein receptor 2)
- NRG1 (neuregulin 1)
- ZNF787 (zinc finger protein 787)
- OR2W1 (olfactory receptor family 2 subfamily W member 1)
- ATP6V0A2 (ATPase H+ transporting V0 subunit a2)
- IL16 (interleukin 16)
- TACR1 (tachykinin receptor 1)
- DNAJA2 (DnaJ heat shock protein family (Hsp40) member A2)
- OGG1 (8-oxoguanine DNA glycosylase)
- ZNHIT3 (zinc finger HIT-type containing 3)
- CALCRL (calcitonin receptor like receptor)
- AMPD2 (adenosine monophosphate deaminase 2)
- ERG (ETS transcription factor ERG)
- ADCY9 (adenylate cyclase 9)
- NR0B1 (nuclear receptor subfamily 0 group B member 1)
- ATP2A3 (ATPase sarcoplasmic/endoplasmic reticulum Ca2+ transporting 3)
- ZNF783 (zinc finger protein 783)
- PSEN2 (presenilin 2)
- KRT4 (keratin 4)
- CDC14B (cell division cycle 14B)
- GORASP2 (golgi reassembly stacking protein 2)
- ST3GAL6 (ST3 beta-galactoside alpha-2,3-sialyltransferase 6)
- ITGB3 (integrin subunit beta 3)
- CLCNKB (chloride voltage-gated channel Kb)
- ARHGAP35 (Rho GTPase activating protein 35)
- ARTN (artemin)
- ADRA1A (adrenoceptor alpha 1A)
- HAT1 (histone acetyltransferase 1)
- C1D (C1D nuclear receptor corepressor)
- RPAP1 (RNA polymerase II associated protein 1)
- CDK10 (cyclin dependent kinase 10)
- DNTTIP2 (deoxynucleotidyltransferase terminal interacting protein 2)
- RARB (retinoic acid receptor beta)
- ABHD2 (abhydrolase domain containing 2, acylglycerol lipase)
- AZGP1 (alpha-2-glycoprotein 1, zinc-binding)
- CCDC81 (coiled-coil domain containing 81)
- BMAL1 (basic helix-loop-helix ARNT like 1)
- ASMT (acetylserotonin O-methyltransferase)
- ATG9A (autophagy related 9A)
- PMP22 (peripheral myelin protein 22)
- NFIB (nuclear factor I B)
- LILRB3 (leukocyte immunoglobulin like receptor B3)
- KCNK10 (potassium two pore domain channel subfamily K member 10)
- BCLAF1 (BCL2 associated transcription factor 1)
- HLA-DRA (major histocompatibility complex, class II, DR alpha)
- RAB11FIP2 (RAB11 family interacting protein 2)
- GGA2 (golgi associated, gamma adaptin ear containing, ARF binding protein 2)
- NPAS1 (neuronal PAS domain protein 1)
- KCNF1 (potassium voltage-gated channel modifier subfamily F member 1)
- PMPCA (peptidase, mitochondrial processing subunit alpha)
- HUS1 (HUS1 checkpoint clamp component)
- ETF1 (eukaryotic translation termination factor 1)
- NPBWR2 (neuropeptides B and W receptor 2)
- PRR14L (proline rich 14 like)
- PPP2R5E (protein phosphatase 2 regulatory subunit B'epsilon)
- CREB3L1 (cAMP responsive element binding protein 3 like 1)
- ZNHIT2 (zinc finger HIT-type containing 2)
- EIF4B (eukaryotic translation initiation factor 4B)
- ANK2 (ankyrin 2)
- C6orf62 (chromosome 6 open reading frame 62)
- ATAD2 (ATPase family AAA domain containing 2)
- DDX27 (DEAD-box helicase 27)
- DTNB (dystrobrevin beta)
- ARL6IP1 (ARL6 interacting reticulophagy regulator 1)
- TNFRSF25 (TNF receptor superfamily member 25)
- ZSCAN12 (zinc finger and SCAN domain containing 12)
- ANAPC5 (anaphase promoting complex subunit 5)
- OGT (O-linked N-acetylglucosamine (GlcNAc) transferase)
- NR2F6 (nuclear receptor subfamily 2 group F member 6)
- SYNRG (synergin gamma)
- APMAP (adipocyte plasma membrane associated protein)
- ZYX (zyxin)
- ZNF79 (zinc finger protein 79)
- AAK1 (AP2 associated kinase 1)
- PNLIPRP2 (pancreatic lipase related protein 2 (gene/pseudogene))
- KIF1B (kinesin family member 1B)

Down-regulated or lower (53):
- ACOX1 (acyl-CoA oxidase 1)
- ADAR (adenosine deaminase RNA specific)
- ADCY1 (adenylate cyclase 1)
- AKT3 (AKT serine/threonine kinase 3)
- ARHGEF2 (Rho/Rac guanine nucleotide exchange factor 2)
- ASAP3 (ArfGAP with SH3 domain, ankyrin repeat and PH domain 3)
- ATP6V0A1 (ATPase H+ transporting V0 subunit a1)
- ATXN2L (ataxin 2 like)
- BGN (biglycan)
- C11orf71 (chromosome 11 open reading frame 71)
- CACNA1E (calcium voltage-gated channel subunit alpha1 E)
- CALD1 (caldesmon 1)
- CCDC59 (coiled-coil domain containing 59)
- CCL5 (C-C motif chemokine ligand 5)
- CHD7 (chromodomain helicase DNA binding protein 7)
- COPZ1 (coat protein complex I subunit zeta 1)
- CRCT1 (cysteine rich C-terminal 1)
- CYP4B1 (cytochrome P450 family 4 subfamily B member 1)
- CYP4F11 (cytochrome P450 family 4 subfamily F member 11)
- DTNA (dystrobrevin alpha)
- DTX2 (deltex E3 ubiquitin ligase 2)
- DUSP4 (dual specificity phosphatase 4)
- EIF2B3 (eukaryotic translation initiation factor 2B subunit gamma)
- FDFT1 (farnesyl-diphosphate farnesyltransferase 1)
- FKBP2 (FKBP prolyl isomerase 2)
- GPR137 (G protein-coupled receptor 137)
- GRK6 (G protein-coupled receptor kinase 6)
- GSTZ1 (glutathione S-transferase zeta 1)
- HAVCR1 (hepatitis A virus cellular receptor 1)
- HSD17B12 (hydroxysteroid 17-beta dehydrogenase 12)
- IGF2R (insulin like growth factor 2 receptor)
- INPP1 (inositol polyphosphate-1-phosphatase)
- ITGB2 (integrin subunit beta 2)
- KYAT3 (kynurenine aminotransferase 3)
- LIN7A (lin-7 cell polarity scaffold A)
- LYRM1 (LYR motif containing 1)
- MAPKAPK2 (MAPK activated protein kinase 2)
- ME2 (malic enzyme 2)
- PLSCR1 (phospholipid scramblase 1)
- POLE2 (DNA polymerase epsilon 2, accessory subunit)
- PPIE (peptidylprolyl isomerase E)
- PRCP (prolylcarboxypeptidase)
- PSMB10 (proteasome 20S subunit beta 10)
- RAD9A (RAD9 checkpoint clamp component A)
- RAI14 (retinoic acid induced 14)
- RAP1GAP (RAP1 GTPase activating protein)
- RBCK1 (RANBP2-type and C3HC4-type zinc finger containing 1)
- RECK (reversion inducing cysteine rich protein with kazal motifs)
- RFC2 (replication factor C subunit 2)
- RNPS1 (RNA binding protein with serine rich domain 1)
- STK10 (serine/threonine kinase 10)
- STMN1 (stathmin 1)
- TP53BP1 (tumor protein p53 binding protein 1)
